BRD-A45498368_WYE-125132_BT20_24_h_1.11_um
Homo sapiens, Harmonizome dataset LINCS L1000 CMAP Signatures of Differentially Expressed Genes for Small Molecules

Set type: small molecule perturbation
Association: gene-small molecule associations by differential expression of gene following small molecule perturbation
Measurement: gene expression by L1000 assay

Increased expression (149):
LAMP2 JMJD1C ERBB3 SDCBP TCN1 TMEM59 DAB2 IGFBP7 RPS27L MVP BACE2 CDK19 CREBL2 SOX4 PRSS8 GRB7 ENPP2 THBS1 EIF4B BTG1 IFITM1 HSD17B11 MXRA7 SEMA4C NEDD4L
GDPD5 ARL6IP1 MBNL2 IRS2 TIMP3 LY75 GADD45B VPS13C CYTH1 PLIN2 GAA MT1E VAT1 AZGP1 ORAI3 RAB13 GLUL GPM6B APOD CIRBP DARS1 MAFF CCNG2 EXPH5 TRAM1
KDM5A YPEL5 BCAS1 PPP1R15A SH3YL1 MT1G CD59 KRT23 GABARAPL1 F13A1 HNMT PNRC1 HBP1 FAXDC2 MINDY1 HMOX1 GRN HECA MT1F PSAP SWAP70 LGALS8 GABRP SMAD3 RND3
CCDC28A C6orf62 AQP3 TPP1 CAST LGALS3 CHN2 CALCOCO1 PLEKHA5 SERINC1 TSPAN4 RTN2 NBR1 TGFBR3 CCN2 CBX7 SORBS2 KLHL24 KCNMA1 CAMK2N1 FGFR2 ELF3 CYP4B1 LXN RNMT
1060P11.3 ANK3 FN1 PBXIP1 MT1H NUPR1 RNASE1 CDKN1B FRZB SQSTM1 SEZ6L2 SRGN WDTC1 EFNA1 RBM47 TIMP2 ARMCX1 DHRS3 CD46 MMP14 PSD3 GPR137B RB1CC1 DEPP1 PYCARD
LGALS1 GARRE1 DNAJB1 SAT1 RNASET2 C1RL KLHDC2 HDAC5 GCC2 SPARC HCLS1 PIK3IP1 UBE2B STAT6 RAPGEF2 MAP2K5 SYT1 GPRC5A BEX1 GDF15 NEAT1 SELENOP SATB1 TUFT1

Decreased expression (96):
- PCDH7 (protocadherin 7)
- SPRR1A (small proline rich protein 1A)
- MRPL12 (mitochondrial ribosomal protein L12)
- HSPA1A (heat shock protein family A (Hsp70) member 1A)
- TIMM13 (translocase of inner mitochondrial membrane 13)
- CYCS (cytochrome c, somatic)
- NRG1 (neuregulin 1)
- MCM10 (minichromosome maintenance 10 replication initiation factor)
- CCND3 (cyclin D3)
- NDUFS8 (NADH:ubiquinone oxidoreductase core subunit S8)
- SPRR1B (small proline rich protein 1B)
- MCM3 (minichromosome maintenance complex component 3)
- ACAT2 (acetyl-CoA acetyltransferase 2)
- ENO1 (enolase 1)
- TYMS (thymidylate synthetase)
- DBI (diazepam binding inhibitor, acyl-CoA binding protein)
- SKP2 (S-phase kinase associated protein 2)
- ELOVL6 (ELOVL fatty acid elongase 6)
- NTRK2 (neurotrophic receptor tyrosine kinase 2)
- BMP7 (bone morphogenetic protein 7)
- NME1 (NME/NM23 nucleoside diphosphate kinase 1)
- CSTA (cystatin A)
- SRPRB (SRP receptor subunit beta)
- IL1RN (interleukin 1 receptor antagonist)
- LRRC59 (leucine rich repeat containing 59)
- LSM7 (LSM7 homolog, U6 small nuclear RNA and mRNA degradation associated)
- SOBP (sine oculis binding protein homolog)
- AKR1B10 (aldo-keto reductase family 1 member B10)
- GINS1 (GINS complex subunit 1)
- ITM2A (integral membrane protein 2A)
- CD36 (CD36 molecule (CD36 blood group))
- DDIT4 (DNA damage inducible transcript 4)
- CDC6 (cell division cycle 6)
- IGFBP5 (insulin like growth factor binding protein 5)
- AKR1C3 (aldo-keto reductase family 1 member C3)
- PRMT1 (protein arginine methyltransferase 1)
- SLC4A4 (solute carrier family 4 member 4)
- BNIP3 (BCL2 interacting protein 3)
- CSE1L (chromosome segregation 1 like)
- AK4 (adenylate kinase 4)
- TLCD3A (TLC domain containing 3A)
- RFC5 (replication factor C subunit 5)
- PCNA (proliferating cell nuclear antigen)
- MCM7 (minichromosome maintenance complex component 7)
- MMP12 (matrix metallopeptidase 12)
- CDC25A (cell division cycle 25A)
- ICMT (isoprenylcysteine carboxyl methyltransferase)
- C1QBP (complement C1q binding protein)
- PAICS (phosphoribosylaminoimidazole carboxylase and phosphoribosylaminoimidazolesuccinocarboxamide synthase)
- SRM (spermidine synthase)
- PSMB3 (proteasome 20S subunit beta 3)
- BAMBI (BMP and activin membrane bound inhibitor)
- RANBP1 (RAN binding protein 1)
- TUBG1 (tubulin gamma 1)
- DTL (denticleless E3 ubiquitin protein ligase adapter)
- MRTO4 (MRT4 homolog, ribosome maturation factor)
- MYBL2 (MYB proto-oncogene like 2)
- CDC45 (cell division cycle 45)
- CILP (cartilage intermediate layer protein)
- MRPL17 (mitochondrial ribosomal protein L17)
- TIPIN (TIMELESS interacting protein)
- NOLC1 (nucleolar and coiled-body phosphoprotein 1)
- G0S2 (G0/G1 switch 2)
- GINS2 (GINS complex subunit 2)
- RRM2 (ribonucleotide reductase regulatory subunit M2)
- PPARG (peroxisome proliferator activated receptor gamma)
- LAP3 (leucine aminopeptidase 3)
- TRIP13 (thyroid hormone receptor interactor 13)
- SFN (stratifin)
- BAG2 (BAG cochaperone 2)
- FABP5 (fatty acid binding protein 5)
- FEN1 (flap structure-specific endonuclease 1)
- UCHL3 (ubiquitin C-terminal hydrolase L3)
- RFC4 (replication factor C subunit 4)
- PSMD11 (proteasome 26S subunit, non-ATPase 11)
- PDLIM3 (PDZ and LIM domain 3)
- PGM1 (phosphoglucomutase 1)
- HNRNPAB (heterogeneous nuclear ribonucleoprotein A/B)
- MRPL3 (mitochondrial ribosomal protein L3)
- SCD (stearoyl-CoA desaturase)
- PRDX2 (peroxiredoxin 2)
- TMEM47 (transmembrane protein 47)
- MCM6 (minichromosome maintenance complex component 6)
- NOP56 (NOP56 ribonucleoprotein)
- TIMM8B (translocase of inner mitochondrial membrane 8 homolog B)
- PLOD2 (procollagen-lysine,2-oxoglutarate 5-dioxygenase 2)
- GSTM3 (glutathione S-transferase mu 3)
- BZW2 (basic leucine zipper and W2 domains 2)
- PCDH9 (protocadherin 9)
- DKC1 (dyskerin pseudouridine synthase 1)
- RFC2 (replication factor C subunit 2)
- PDE10A (phosphodiesterase 10A)
- PNP (purine nucleoside phosphorylase)
- FGFBP1 (fibroblast growth factor binding protein 1)
- STRA13
- IMPA2 (inositol monophosphatase 2)
